Gene list: Trnascriptome Dmso Um Rg7834 GSE150596 1
Species: Homo sapiens
Database: Enrichr library RNAseq Automatic GEO Signatures Human
Study: GSE150596
Set type: genes differentially expressed between conditions of a GEO RNA-seq study

Up-regulated or higher (250):
AAK1, AC004840.8, AC009299.4, AC074367.1, AC107081.1, ACO2, ACTC1, ACTG1, AIRIM, AKR7A3, AMD1, ANKRD33B, ANKRD34A, ANXA8, AP4E1, AQP11, ARF4, ARHGAP40, ARID1A, ARPC3P1, ATP2A2, ATXN2L, AUTS2, B3GALT2, B3GALT5,
BAG5, BCOR, BPI, BRPF3, BYSL, BZW2, C11orf16, C14orf119, C6orf132, C8orf44-SGK3, CACHD1, CALM1, CCN2, CELF2, CEP295NL, CERS2, CH17-258A22.4, CHAMP1, CHCHD5, CHD3, COL1A1, COMMD3-BMI1, CPNE7, CREB3, CREB5,
CS, CTC-428G20.1, CTD-2521M24.13, CYCS, CYP2S1, DAXX, DDTP1, DPH3, DPP4, DPP8, DPYSL2, ECHS1, EGR1, EIF2AK3, EIF3F, EIF3G, EIF4E2, EIF5B, EP300, EP400, EXOSC10, FAM86B3P, FGF2, FHL3, FNDC1,
FSIP1, GALNT7, GAPVD1, GCLC, GCSH, GDPD2, GEMIN4, GEMIN7, GPAT3, GPR18, GSTP1, GTF2A2, GTF2H2B, GTF2I, GTF3C4, H2AC12, H2BC12, H2BC12L, H2BC14, H2BC18, H2BC20P, H2BC6, H2BC9, H2BP2, HADHB,
HMGA1P8, HMGN2P38, HNRNPH1P1, HPRT1, HSPA8P3, IFNAR1, IGHVII-23-1, ING2, ITGB1P1, JUND, KIAA1217, KLF10, KPTN, LRRC70, MAGED1, MARK2P4, MBD4, MBD6, MED4, MFAP1, MIEF1, MRPS18C, MTCH2, MTND1P6, MTND1P9,
MUC1, MUC16, MUC4, MYADM, MYPOP, NAV2, NHSL3, NLGN3, NPIPA2, NPIPB3, NPW, NRSN1, NUFIP2, NUTM2E, NXF1, OGFOD1, OXA1L, PABIR1, PABPC1, PAFAH1B3, PDP1, PDPN, PIGT, PIGW, PITPNB,
PLAA, PLAGL2, PLAU, PMPCB, PMS2P9, POMP, PPIAL4E, PRDX6, PRR12, PSENEN, PSME1, PSMG2, PTDSS1, PXN, QARS, QRFP, RAB11A, RAB11FIP1P1, RABGGTB, RABIF, RAPH1, RESF1, RFX1, RIOK1, RLIMP1,
RNF34, RP1-102G20.2, RP11-123K3.4, RP11-15K19.2, RP11-174O3.3, RP11-203L2.3, RP11-254B13.4, RP11-368J21.3, RP11-401L13.4, RP11-468E2.2, RP11-486O13.5, RP11-713H12.2, RP11-72B4.2, RP11-864N7.2, RP4-728D4.3, RP5-916O11.3, RPL14, RPL28, RPL36AL, RPLP1, RPS15, RPS29, RPS3AP34, RYKP1, SAP130,
SAP18, SCAF8, SEC14L1, SEMA6D, SERPING1, SERTM1, SF1, SLBP, SLC25A3, SLCO2A1, SON, STX12, TARDBP, TBC1D25, TBCC, TCF7L1, TIMM22, TIMM9, TIMP1, TMEM131L, TMEM201, TNRC6A, TOB2, TRAPPC10, TSPAN16,
TSR1, TTPAL, TUBGCP4, U2AF1, UBAP2, UBE2F-SCLY, USP25, USP42, UTP3, VIL1, XX-FW81066F1.2, YLPM1, YTHDF1, YWHAH, ZBTB24, ZC3H7A, ZDHHC7, ZFAND5, ZNF134, ZNF189, ZNF256, ZNF317, ZNF398, ZNF878, ZNF879

Down-regulated or lower (250):
DCTN1, ABHD4, GALNT10, PKN1, ANO7, GUK1, ADRA2C, DDX41, GOLGA6A, ANKS6, PKHD1L1, RP11-872D17.8, DDOST, TMCO4, GPC5, OTOA, SHF, ZNF219, LMO4, ERP29, LTBP1, FBXL19, LSM4, TBC1D16, DGKZ,
MCRIP1, FAM27E3, SEPTIN9, CLASRP, BDH2, FBLN2, RUMY2, PITPNM1, RASL10B, C15orf62, SLC10A3, MDFI, CCDC169-SOHLH2, ASAP2, PHGDH, SEPTIN8, GCN1, FAM43A, KLHDC3, MPRIP, EMX1, USF2, PLEKHM2, KIF1C, FURIN,
UNC5D, GORASP1, MYH9, TUBB2B, PDGFRB, KCNQ2, GJD2, PPFIBP2, CH17-431G21.1, RP11-1212A22.4, ENHO, RABL6, AL135791.1, SREBF2, SCARF2, VPS26B, APBA2, DVL1, ITGB5, ENTREP1, STK25, WASH7P, HS3ST1, LPCAT1, RAB1B,
CTBP1, AC037459.4, COL25A1, OR5P2, AC009950.1, ITPK1, DYSF, SLC4A2, FAM197Y9, TYRO3, CAPN1, ETV5, MICE, DEF6, GPX1, MEX3B, COL6A2, OR2R1P, FSCN1, FBXW5, PDIA4, NSMF, SLAMF7, COMMD3, MOV10,
RALB, ANXA6, CPSF1, LLGL2, GPR108, CORO7, SYDE1, OSR1, CDIPT, ARHGAP4, H2AC18, DAZAP1, LIN28A, TMEM106C, RP11-949J7.8, ROBO1, MEGF8, MAZ, ZNF524, TSPAN9, MED24, RP11-350D17.3, CFAP43, CYFIP1, UBAC1,
LRP3, MARCHF11, HDGF, NUP210, POLD2, RP13-512J5.1, TRMT112, CALM3, GPS1, PPME1, DDX54, ALDH4A1, PODXL2, HSP90AB1, EMC10, CCDC106, IER3, RHEBP2, OR13J1, ARL2, AGAP3, SLCO4A1, MDK, TLE5, MTCH1,
BSG, COL18A1, MTHFD2, POLD1, IGSF3, TTYH3, P4HB, OS9, TSC22D3, RP4-657E11.10, TOMM34, TMEM94, HLA-A, SLC25A39, HECTD3, TSPAN33, PYCR1, TSC2, RAB17, UNC13B, MAP3K10, ANKZF1, APMAP, ACADVL, SAMD1,
LMNB2, P2RY1, TTC38, UNC45A, RPUSD3, RUMY4, TLN1, FAM53B, TBC1D27P, SPSB3, CHRDL1, FAT4, CTSD, ADAMTS7, SOX3, YBX1, SNRNP200, FGF12, CCDC167, NKAIN1, SELENON, CNPPD1, COL26A1, STMN2, STON1-GTF2A1L,
EHMT2, TSPAN5, FN1, PWWP2B, HMCN1, SEC24C, CHPF, TXNDC16, SKIC2, CERK, CPE, PC, ARVCF, H2BW2, RP5-1092L12.2, TSPAN4, ABLIM2, NOC2L, TPT1, SAXO4, USP5, BCHE, ZNF358, PPP1R9B, NACC1,
SEPTIN5, STARD3, EFHC2, TBC1D2, IGFBP4, CTD-3193K9.1, TES, PSAP, C11orf96, MMP15, ITGA3, NNAT, AGRN, OR56A1, BAP1, SLC3A2, IRAK1, AP2A1, PRTG, GYPC, NUDT17, PI4KA, AC074141.1, PPP1R11, APH1A
